Bromopride
Homo sapiens, Enrichr library LINCS L1000 Chem Pert Consensus Sigs

Set type: genes differentially expressed after treatment with a drug or compound
Resource: https://maayanlab.cloud/sigcom-lincs/#/Download

Up-regulated or higher (249):
ABAT, ABHD2, ACSL1, ACSL5, ACTA2, ADAM12, ADAMTS1, AGTR1, AHR, AIM2, AKAP12, ALDH5A1, ANK2, ANO1, APOD, AREL1, ARMCX2, ASCL1, ATMIN, ATP9A, AZGP1, BAZ2B, BDH2, BHLHE40, BHLHE41,
BICD1, C1S, C3, CA12, CCL19, CCN2, CDH1, CFB, CFH, CH25H, CHPT1, CLEC11A, CLU, COL1A1, COL3A1, COL6A1, COL6A2, COX7A1, CP, CPS1, CRP, CTSZ, CXCL13, CXCL14, CXCL2,
CYP1B1, DCN, DDR2, DECR1, DEFB1, DNAJC12, DRAM1, DST, DUSP4, DUSP5, DUSP6, EFHD1, EGR3, ELF3, EMP1, ENC1, ESR1, ETFB, ETV5, F13A1, FABP4, FABP5, FADD, FAH, FBLN1,
FERMT2, FGB, FGF9, FGFR1, FGG, FOSB, FOXD1, FZD10, GAA, GALNT6, GALNT7, GAS1, GEM, GNA15, GOLM1, GPM6B, GPRC5B, GSDME, GTF2E2, HADHB, HBB, HES1, HOMER1, HOXB6, HOXB7,
HP, HS3ST1, HSBP1, HSD17B2, IER3, IGF1, IGF2BP3, IGFBP2, IL1R1, IL1RAP, INHBB, IRS1, ISLR, ITGBL1, KCNN4, KLHDC2, KRAS, KRT14, KRT17, KRT19, KRT23, KRT7, LAGE3, LAMC2, LBP,
LEPR, LEPROTL1, LGALS3BP, LIMA1, LIMS1, LOXL1, LTBP2, LUM, LXN, LY75, LYPLA1, MAN1C1, MAP3K4, MARCKS, MECOM, MET, MFAP4, MGLL, MGP, MLPH, MSX1, MTUS1, MXRA5, MXRA7, NAV2,
NCALD, NES, NNMT, NT5E, NTRK2, OSBPL3, OXCT1, OXSR1, PAM, PCBD1, PCNA, PCOLCE, PDGFRA, PDGFRL, PDZRN3, PEG10, PGRMC1, PHKA1, PHLDA1, PHLDA2, PHYH, PIP, PKM, PLAT, PLP2,
PLPP3, PPP1CB, PPP4R1, PROS1, PTGIS, PTHLH, QPRT, RALGDS, RAP1GAP, RCAN2, RHOBTB3, RNASE1, RUFY3, S100A13, S100A6, SCCPDH, SCNN1A, SEC24C, SELENOP, SERPINA3, SERPINB1, SERPINB5, SERPINE1, SERPINF1, SERPING1,
SFRP4, SFTPB, SGCE, SHANK2, SLC19A2, SLC20A1, SLC26A2, SLC67A1, SLPI, SMARCA1, SOX9, SPARCL1, SPATS2L, SPINK1, SPRY1, SPRY2, SRPX, SSPN, STEAP3, STK17A, STK39, SULT1C2, SYT17, TENM4, TIMP1,
TM4SF1, TMEM97, TMT1A, TOX, TRAF5, TRIB1, TRIM9, TRPS1, TSPAN5, TWF2, TYMS, UCP2, VDR, VIM, VSIG4, WDR13, WEE1, WFDC2, WSB1, WSB2, ZEB1, ZIC1, ZMAT3, ZSCAN18

Down-regulated or lower (243):
ABHD4, ADPGK, ADRB2, AIF1, ALDH2, ALDH3A1, ANGPT1, ANKRD49, ASMTL, ASNS, ATAD2, ATF4, ATG3, AZU1, BANP, BCL11B, BIRC2, BLNK, BRD4, CAB39, CACNA2D3, CASP1, CAV1, CCL20, CCL5,
CCT2, CD1D, CD200, CD300A, CD36, CD44, CD74, CD8A, CD9, CEACAM6, CERK, CHAC1, CHST15, CITED2, CLC, CLSTN1, CNPY3, COL4A2, COTL1, CPVL, CSF2RB, CSNK1A1, CSTA, CTH, CTSG,
CTSS, CX3CR1, CXCL5, CYP46A1, DAPK1, DDIT3, DDX10, DEFA4, DHRS9, DKK3, DMXL2, DNAJB9, EAF2, EIF2S3, EIF5, EIF5A, ELL2, EPHX3, FAM117A, FCER1A, FCER1G, FCGR3B, FCGRT, FCN1, FEZ1,
FGFR3, FGL2, FGR, FKBP11, FLT3, FOXO3, FST, GADD45A, GAL, GATA2, GATA6, GLIPR1, GLOD4, GNAI1, GNAS, GNLY, GNMT, GPC1, GSTA4, HDAC2, HERC5, HILPDA, HLA-DPB1, HLA-DRA, HLA-DRB1,
HLA-E, HMGB1, HMOX1, HYOU1, IFI27, IFI30, IFI6, IFIT1, IFIT2, IFRD1, IGHMBP2, IGSF1, IL10RA, IL1B, IL7R, IRF8, IRS2, ISG15, ITGAM, JCHAIN, KIAA0513, KLF4, KRT10, KRT13, LCN2,
LGALS2, LILRA2, LSR, LST1, LTA4H, LY6D, LY86, LYZ, MAPK1, MEIS2, MICALL1, MKI67, MMP1, MMP3, MNDA, MORF4L1, MS4A6A, MUC2, MX1, MZB1, NANS, NCAPD2, NCAPD3, NDC1, NEFH,
NEK3, NELL2, NEMP1, NLRP2, NOSIP, NPY1R, NRGN, NXN, OSER1, OSTF1, P3H2, PADI2, PAGE4, PARM1, PAWR, PCP4, PDE8B, PDZK1IP1, PEG3, PIAS1, PIK3CD, PILRA, PLAC8, PLBD1, PLN,
PMEL, PNOC, PPBP, PPDPF, PRDX2, PRDX6, PRKACA, PRKAR2B, PRKCB, PRKRIP1, PSAT1, PTGS2, PTP4A1, PYCARD, RABEPK, REG1A, REG3A, RHOB, RMND5A, RNASE2, RORA, RRP12, RXRA, S100A10, S100A8,
S100P, SAMHD1, SERPINB2, SERTAD3, SH3GL3, SLC3A2, SLC47A1, SLC5A6, SLC6A8, SLC7A1, SLCO3A1, SMG7, SMU1, SNCA, SPINK4, SPOP, SRSF10, SSBP3, STT3A, SULF1, SUPV3L1, TCEAL2, TFPI2, TGFBI, THBS4,
TIMM22, TKTL1, TMEM158, TNFRSF11B, TPD52L2, TUFT1, TXNIP, TYROBP, TYRP1, UCHL1, USP15, USP3, VCAM1, XRCC6, YAP1, YME1L1, ZBTB5, ZC3H4
